Gene set: CPC006 PC3 24H-pifithrin- ?-10.0
Species: Homo sapiens
Database: Enrichr library LINCS L1000 Chem Pert
Set type: genes differentially expressed after treatment with a drug or compound
Resource: https://clue.io/

Up-regulated or higher (36):
ABR, MAP2K2, MTMR7, DYNC1LI2, ITGA2B, PTK2B, PKLR, WWC2, NCR3, RPA1, P4HA2, FUT1, PPID, XK, RREB1, MT1G, RNF19A, MEIS3P1, UGT8, MLEC, NPEPL1, RAD50, PGAM1, TJAP1, NBR1,
CCND2, TGFB2, HUNK, ABI2, AKT1, OSM, AFF1, ZNF148, REEP4, ATOSB, ADH5

Down-regulated or lower (16):
APOOL TRIM2 CCDC33 FAM13B ADI1 GREM2 RUVBL1 RMC1 SHC1 ARHGAP33 FUT9 SMC4 CLINT1 CLEC7A EIF5A ASF1B
